Set: ADCK3
Species: Homo sapiens
Database: Enrichr library LINCS L1000 CRISPR KO Consensus Sigs
Set type: genes differentially expressed after knockdown, knockout, mutation or overexpression of the named gene
Resource: https://maayanlab.cloud/sigcom-lincs/#/Download

Up-regulated or higher (247):
UST, AATF, BGN, NTRK2, ADIRF, TNFRSF21, KYNU, OAS1, FKBP9, MFAP3L, FYB1, MAFB, SMAD3, CAST, TXNIP, HDAC4, KLRK1, PDGFD, MAP2K1, CASP2, VCAM1, THBS4, HNRNPL, SCUBE2, BMP6,
ZIC1, CCN3, ENO2, MTUS1, ADM, TMEM50B, TACC1, BHLHE41, EFR3A, CUX2, SCG5, SPOCK1, DAB2, PCCB, ASCL1, MSH6, ELOVL4, ALOX5, STEAP1, COG5, COL4A3, DLK1, SAT1, MXI1, MX1,
LGR5, SHB, EGFR, XYLT2, AZGP1, UBE2J1, EIF5A, GLUD1, NBR1, C5AR1, PICALM, MAF, YWHAE, SPRY4, PTGER4, RFC5, IRF2, PMEPA1, SH3TC1, MKLN1, CD96, ME2, HERC6, IL4R, CNPY3,
DKK1, POPDC3, RNF144A, NPY, CLU, AGAP1, GATA6, NCAM1, CTSS, ZNF395, LYPD1, NUMA1, DPP4, MGP, PFKP, GUSB, RNF128, GYG1, ECI2, OPHN1, AQP3, CX3CR1, IGFBP6, AMPD3, MET,
ITM2C, PIN1, RNPS1, RAB17, UCP2, AKAP12, SMS, P2RX5, MEIS2, AMIGO2, ALOX5AP, PDGFRL, ACSF2, AKR1B1, DIRAS3, DHRS3, TPP1, PDE4B, PRRX1, CWH43, SULF1, ANKMY2, TBX3, TMPRSS2, CTSH,
ACAT1, AXL, EPHB2, ALOX15B, ITGA2, EPHX2, PRUNE2, ABCG1, SPEN, CD9, CCNB2, APLP2, ACP6, DGLUCY, TSPAN7, ENDOG, CLSTN1, PDGFC, CHGB, TMEM106B, F2RL1, FCGBP, GATA3, FHOD3, KCNJ15,
JMJD6, MKRN1, SRRM1, PLN, FAM162A, NRCAM, NBL1, CFI, ADD3, GRAMD1C, LRRN3, SLC14A1, CLEC5A, QPCT, CEACAM1, ELP1, COBLL1, COPS6, PTPRN2, NDRG1, ALDH1A3, LBH, MSL2, SEZ6L2, RPS4Y1,
SORD, OAS3, CXCL3, CSRP1, SOX9, SLC1A1, TRIB2, SDHA, WSB1, MKNK1, CD14, CDC20, KLK3, LPXN, DDX10, SEC14L2, GDF15, HLA-DPB1, CNP, RNASET2, RLN1, FERMT1, CSGALNACT1, GNMT, IFI6,
OXA1L, ALCAM, ARG2, KDM3A, RPS6KA1, IQGAP2, MYBPC1, IFI35, LUC7L2, SSPN, SLC39A14, RBP1, CHST15, ATP6V0E2, HERC5, GCAT, TBC1D8, NT5E, VEGFA, NKX3-1, EPHA4, AOC1, CXCL12, NARF, STK39,
PSAP, PARP12, ABHD2, ITGAM, CSF1R, TNFAIP6, ABCB1, CD44, ITPR3, CXCL14, DCXR, TOX, TSPAN1, MT1G, IFIT1, SOBP, MATN2, NDRG3, TMEM45A, PHLDA1, CLEC2B, IFIH1

Down-regulated or lower (247):
ABHD4, ACKR1, ACTR10, ADGRG2, ADGRG6, ADH1B, AGT, AHR, ALDH3B2, ANKRD28, ANOS1, AP1S2, AP5M1, ARMCX6, ART3, ATF3, ATP2B1, BASP1, BAX, BBOF1, BEX4, BTG1, C4BPA, CA2, CCDC92,
CCL19, CCR7, CD27, CD52, CDK2AP1, CDO1, CENPE, CES1, CGRRF1, CHI3L1, CHRM3, CLEC11A, CLIC3, CLIC5, CMTM6, CNIH1, CP, CPA3, CRELD2, CRISP3, CSTA, CSTF3, CYP1B1, DAPK1, DCPH1,
DENND1B, DLC1, DLST, DMBT1, DNAAF2, DNAJC6, DRAM1, DUSP2, DUSP3, DYNLT1, ELF5, ENPP2, ERLIN1, EXOC5, EXT1, F13A1, F5, FADS1, FAM53C, FCN3, FGA, FGB, FGG, FNBP1L, FTH1,
FUT8, FZD2, GABRP, GALE, GAPDH, GAS1, GC, GMFB, GNA11, GNAS, GYG2, HIC2, HIPK1, HNRNPA0, HOMER1, HOPX, HOXB2, HP, HSD11B1, IFITM1, IGFBP1, IGFBP2, IGFBP4, INTS6, IRS2,
IRX5, KAZN, KCTD5, KIF20A, KLF4, KMO, KRT14, KRT18, KRT19, KRT7, KRT8, LAMC1, LBP, LEPR, LGALS4, LMNA, LMO4, LPL, LTF, MAPK1IP1L, MAPK6, MAPKAPK2, MARCKSL1, MEIS1, MEST,
MFAP5, MGAT2, MGLL, MMP12, MSLN, MSX1, MTF2, MUC4, MUC5B, MYB, NEMF, NINJ2, NPM3, NR2F6, OPN3, ORM1, PAK4, PBX1, PDHX, PEA15, PEG10, PERP, PFDN2, PFDN4, PHACTR2,
PIK3R1, PLAAT3, PLAC8, PLEKHM1, PLK2, PLXNC1, PMM2, PNMA1, POGK, POLE2, POLR1C, PPM1A, PRKAR2B, PRKCB, PROM1, PSMB5, PSRC1, PTGDS, PTGER3, PTX3, RAB32, RCOR1, RFTN1, RGCC, RGS13,
RNF6, ROPN1B, RPIA, RPS17, RRP12, RTL8C, S100A8, S100P, SASH1, SCD, SEC23A, SELENBP1, SEMA4C, SERPINB9, SERPING1, SERPINH1, SETD5, SF3B5, SFTPC, SFTPD, SHC1, SKP2, SLC24A3, SLC43A3, SLC75A1,
SLPI, SNAI2, SOCS1, SORBS1, SORBS2, SOX11, SQOR, SRGN, SSBP2, ST6GALNAC5, STARD13, STEAP3, SUB1, TACSTD2, TAGLN2, TASOR2, TCF7L1, TDG, TFRC, TGM2, THOC7, TIMM9, TIMP1, TLK2, TM4SF4,
TMEM158, TMEM176A, TP53BP2, TRIP6, TSC22D2, TSPO, TTR, TUBA1A, TUBB2A, TUBB6, UBE2E1, UTP14A, VTCN1, WWOX, YBX3, YWHAB, ZBED4, ZBTB18, ZBTB35, ZNF107, ZNF410, ZZZ3
